# OTS514_COLO 205

Organism: Homo sapiens
Source: Harmonizome dataset Tahoe Therapeutics Tahoe 100M Perturbation Atlas
Set type: drug perturbation
Association: gene-drug perturbation associations by differential expression of gene following drug perturbation
Measurement: gene expression by RNA-seq

OTS514 perturbation in COLO 205 cell line (Tahoe Therapeutics)

Increased expression (100):
SPTBN1, DNAJC3, MBNL2, LRCH1, P4HB, PDIA3, HSP90B1, FNDC3A, CCNL1, SMAD3, MACC1, DSCAM, MGAT5, FNIP1, AHI1, SNTB1, SRRM2, AKAP13, PABPC1, SLC2A1, COG6, YAP1, CALR, SPRED1, PDZD8,
SEC24D, MAN1A1, BCLAF1, NFAT5, B4GALT5, RNF43, ANKHD1, TTC3, SLC12A2, ARIH1, SREBF2, EEF1G, SIPA1L2, HSP90AA1, DST, LCN2, UBAP1, ANKRD17, NRIP1, GOLGA4, EIF2AK3, UFM1, KMT2C, UBE2H, TENT2,
UBL3, HELZ, ARHGEF12, FNIP2, PIK3C2A, AFF1, PDXDC1, PMM2, FTH1, DNM2, EEF2, ESRP1, MAP3K5, RERE, ATP2C2, PCCA, SRP54, TSC22D2, SEC31A, SEC23B, N4BP2L2, KMT2E, EXT1, TRIM2, RAB1A,
ZNF207, MEIS2, UTY, FNDC3B, RBM33, TMEM39A, MCTP2, PIBF1, CEMIP2, SEC61A1, ANKRD12, RAD23B, USPL1, TOX3, AGR2, COPA, ACBD3, TMED2, WAC, HNRNPC, AOPEP, GFPT1, RBM47, BIRC6, IARS1

Decreased expression (100):
- STAT1 (signal transducer and activator of transcription 1)
- PARP14 (poly(ADP-ribose) polymerase family member 14)
- RIGI (RNA sensor RIG-I)
- B2M (beta-2-microglobulin)
- CYP3A5 (cytochrome P450 family 3 subfamily A member 5)
- LYZ (lysozyme)
- PLSCR2 (phospholipid scramblase 2)
- MX1 (MX dynamin like GTPase 1)
- IFIT3 (interferon induced protein with tetratricopeptide repeats 3)
- PTMA (prothymosin alpha)
- EZR (ezrin)
- MX2 (MX dynamin like GTPase 2)
- DDX60 (DExD/H-box helicase 60)
- RSAD2 (radical S-adenosyl methionine domain containing 2)
- NPSR1 (neuropeptide S receptor 1)
- EPSTI1 (epithelial stromal interaction 1)
- IFI6 (interferon alpha inducible protein 6)
- STS (steroid sulfatase)
- SP100 (SP100 nuclear body protein)
- LAMA4 (laminin subunit alpha 4)
- VCL (vinculin)
- PLSCR1 (phospholipid scramblase 1)
- XAF1 (XIAP associated factor 1)
- ITGA6 (integrin subunit alpha 6)
- IFIT2 (interferon induced protein with tetratricopeptide repeats 2)
- TM4SF19 (transmembrane 4 L six family member 19)
- DNAJC15 (DnaJ heat shock protein family (Hsp40) member C15)
- PERP (p53 apoptosis effector related to PMP22)
- ANXA2 (annexin A2)
- RNF213 (ring finger protein 213)
- SYNE2 (spectrin repeat containing nuclear envelope protein 2)
- TMSB10 (thymosin beta 10)
- ASPH (aspartate beta-hydroxylase)
- SERPINB1 (serpin family B member 1)
- TSHZ2 (teashirt zinc finger homeobox 2)
- NCKAP5 (NCK associated protein 5)
- GMDS (GDP-mannose 4,6-dehydratase)
- APOL1 (apolipoprotein L1)
- ARHGAP26 (Rho GTPase activating protein 26)
- NCOA7 (nuclear receptor coactivator 7)
- IFNGR1 (interferon gamma receptor 1)
- DDX60L (DExD/H-box 60 like)
- SAMD9 (sterile alpha motif domain containing 9)
- HLA-E (major histocompatibility complex, class I, E)
- ARL6IP1 (ARL6 interacting reticulophagy regulator 1)
- TPT1 (tumor protein, translationally-controlled 1)
- CTNNA1 (catenin alpha 1)
- AHNAK (AHNAK nucleoprotein)
- HLA-B (major histocompatibility complex, class I, B)
- TNS4 (tensin 4)
- YWHAZ (tyrosine 3-monooxygenase/tryptophan 5-monooxygenase activation protein zeta)
- SDC4 (syndecan 4)
- IFIH1 (interferon induced with helicase C domain 1)
- OAS2 (2'-5'-oligoadenylate synthetase 2)
- LAP3 (leucine aminopeptidase 3)
- EPCAM (epithelial cell adhesion molecule)
- TSC22D1 (TSC22 domain family member 1)
- INTS6 (integrator complex subunit 6)
- OASL (2'-5'-oligoadenylate synthetase like)
- ZMYND8 (zinc finger MYND-type containing 8)
- ENO1 (enolase 1)
- MCL1 (MCL1 apoptosis regulator, BCL2 family member)
- ZSWIM6 (zinc finger SWIM-type containing 6)
- CST3 (cystatin C)
- PLA2G2A (phospholipase A2 group IIA)
- ITGB1 (integrin subunit beta 1)
- PMP22 (peripheral myelin protein 22)
- SEMA4B (semaphorin 4B)
- IGF1R (insulin like growth factor 1 receptor)
- ERRFI1 (ERBB receptor feedback inhibitor 1)
- PLAUR (plasminogen activator, urokinase receptor)
- TPM4 (tropomyosin 4)
- TM4SF1 (transmembrane 4 L six family member 1)
- IFI27 (interferon alpha inducible protein 27)
- SQSTM1 (sequestosome 1)
- FBXO39 (F-box protein 39)
- CATSPERB (catsper channel auxiliary subunit beta)
- TFRC (transferrin receptor)
- YWHAB (tyrosine 3-monooxygenase/tryptophan 5-monooxygenase activation protein beta)
- DDX5 (DEAD-box helicase 5)
- DSPP (dentin sialophosphoprotein)
- EIF2AK2 (eukaryotic translation initiation factor 2 alpha kinase 2)
- CALM2 (calmodulin 2)
- S100A10 (S100 calcium binding protein A10)
- STAT3 (signal transducer and activator of transcription 3)
- C6orf132 (chromosome 6 open reading frame 132)
- ZHX2 (zinc fingers and homeoboxes 2)
- NT5C2 (5'-nucleotidase, cytosolic II)
- POU2F2 (POU class 2 homeobox 2)
- CTNNB1 (catenin beta 1)
- SAMD9L (sterile alpha motif domain containing 9 like)
- LOC112694756 (uncharaterized LOC112694756)
- EGR1 (early growth response 1)
- IGFBP3 (insulin like growth factor binding protein 3)
- SSH2 (slingshot protein phosphatase 2)
- MYH14 (myosin heavy chain 14)
- ATP1A4 (ATPase Na+/K+ transporting subunit alpha 4)
- TNFSF10 (TNF superfamily member 10)
- TUFT1 (tuftelin 1)
- WNT2B (Wnt family member 2B)
